Gene list: GSE112202_4_v_1_digoxin_human
Species: Homo sapiens
Database: Harmonizome dataset RummaGEO Drug Perturbation Signatures
Description: gender age /variation tert wild type tumor histology follicular thyroid cancer oncocytic variant agent none non medullary carcinoma vs gender age /variation tert mutant tumor histology papillary thyroid cancer agent none non medullary carcinoma (RummaGEO, )
Study: GSE112202
Link: https://rummageo.com/term-search?q=GSE112202
Set type: drug perturbation
Association: gene-drug perturbation associations by differential expression of gene following drug perturbation
Measurement: gene expression by RNA-seq

Increased expression (6):
ADGRF4, DGAT2L6, SYTL5, AQP5, TENM1, SLC22A31

Decreased expression (10):
- CLCNKA (chloride voltage-gated channel Ka)
- TPO (thyroid peroxidase)
- ST3GAL4 (ST3 beta-galactoside alpha-2,3-sialyltransferase 4)
- DEFB1 (defensin beta 1)
- CCL3L1 (C-C motif chemokine ligand 3 like 1)
- TSPAN33 (tetraspanin 33)
- ARL4D (ARF like GTPase 4D)
- GATA5 (GATA binding protein 5)
- QRICH2 (glutamine rich 2)
- HCN2 (hyperpolarization activated cyclic nucleotide gated potassium and sodium channel 2)
